Set: CPC014 ASC 24H-s1475-10.0
Species: Homo sapiens
Database: Enrichr library LINCS L1000 Chem Pert
Set type: genes differentially expressed after treatment with a drug or compound
Resource: https://clue.io/

Up-regulated or higher (44):
ADA, ADAMTS8, ANGPT2, ANK1, APOA1, CA12, CAST, CCDC91, CNOT8, CREBBP, DDB2, DTNA, DUSP11, EHD2, EPHX2, EPS15, EPS8, ERAP1, EXOG, FERMT2, GTF2E2, HAVCR1, HUNK, HUS1, IER3,
IL12A, INHBE, ITSN1, KCNQ4, LCN2, LYN, NPBWR2, PMP22, PPP6R1, PRLH, RARB, RGS5, TCF12, TGFBR2, TNFRSF4, WASHC4, ZNF821, ZNF83, ZNF862

Down-regulated or lower (26):
- ASPH (aspartate beta-hydroxylase)
- MYL9 (myosin light chain 9)
- UTP14A (UTP14A small subunit processome component)
- IMPDH1 (inosine monophosphate dehydrogenase 1)
- TXNRD1 (thioredoxin reductase 1)
- BAD (BCL2 associated agonist of cell death)
- HOOK1 (hook microtubule tethering protein 1)
- DNAJC4 (DnaJ heat shock protein family (Hsp40) member C4)
- CCL5 (C-C motif chemokine ligand 5)
- EHMT1 (euchromatic histone lysine methyltransferase 1)
- APBB2 (amyloid beta precursor protein binding family B member 2)
- SATB1 (SATB homeobox 1)
- GAP43 (growth associated protein 43)
- APOC4 (apolipoprotein C4)
- SH3BP5 (SH3 domain binding protein 5)
- CD33 (CD33 molecule)
- BLCAP (BLCAP apoptosis inducing factor)
- LINC01565 (long independently transcribed non-coding RNA 1565)
- HLA-DMA (major histocompatibility complex, class II, DM alpha)
- CD47 (CD47 molecule)
- RFX5 (regulatory factor X5)
- HTRA1 (HtrA serine peptidase 1)
- DTNB (dystrobrevin beta)
- TIMM17B (translocase of inner mitochondrial membrane 17B)
- ADM (adrenomedullin)
- ACSBG1 (acyl-CoA synthetase bubblegum family member 1)
